RPS26
Homo sapiens, Harmonizome dataset CM4AI KOLF21J CRISPRi Gene Perturbation Atlas

ribosomal protein S26. Ribosomes, the organelles that catalyze protein synthesis, consist of a small 40S subunit and a large 60S subunit. Together these subunits are composed of 4 RNA species and approximately 80 structurally distinct proteins. This gene encodes a ribosomal protein that is a component of the 40S subunit. The protein belongs to the S26E family of ribosomal proteins. It is located in the cytoplasm. As is typical for genes encoding ribosomal proteins, there are multiple processed pseudogenes of this gene dispersed through the genome. [provided by RefSeq, Jul 2008] (NCBI Entrez Gene Database, 6231)

Set type: gene perturbation
Association: gene-gene perturbation associations by differential expression of gene A following perturbation of gene B
Measurement: gene expression by RNA-seq

Increased expression (259):
FBP2, KCNH1, GH2, EPHA5, ZNF441, TRIM74, SUN3, ITGA11, GPR26, GPR83, TNFSF13, CELA2A, COX6A2, ATP6V0A4, ENTPD3, FAM178B, TNFRSF19, DPRX, DAPL1, LGALS2, ZC2HC1B, H4C12, ICAM4, CIMIP4, TTC29,
RNF227, SPINK4, ELSPBP1, ZBTB42, CDH5, MYBPC1, HES2, MUC6, NWD2, NIPSNAP3B, KIAA1755, DNASE1L2, IZUMO3, FGL2, CYP2E1, SERPINE3, PPBP, SPINK6, ZEB2, SLC22A7, LMO2, BLOC1S5, GUCY2D, PCDH8, LRRC10B,
BMP3, CRYGB, CD69, CPB2, PRSS36, ANKRD34A, RFX6, SIGLEC9, XCL2, SSTR3, NMUR1, ATP1A4, SMPX, SLC23A1, CPLX4, GALR3, LGI1, LOC124900192, RTL5, JAML, LORICRIN, LOC122539214, SMIM41, GPX6, CLDN14,
FMO2, CYP2C8, ABCC12, PROC, CPLANE2, CHCT1, SPATA31H1, ADAMTSL4-AS2, LRRC8C-DT, MAP3K4-AS1, DRC3, SMIM43, PEAK3, IQCN, MUCL3, H2AC18, ODAPH, RASD1, ABCA8, ZIC4, IRF5, PCDHB10, TLE6, OAS2, GSC,
TBX20, MEP1A, P2RY8, AKAP3, TMPRSS11F, KCNAB1, NHLRC4, SLC22A8, HNF1A, BEST3, LRRC73, SHC4, FMR1NB, ARHGAP15, SAMD15, PIWIL3, C1QTNF1, ADGRG1, SPOCK2, EDN1, DRD5, PCDHGA2, TMEM139, NUPR1, SHISA8,
COX7B2, IL19, CHI3L1, HRCT1, DRD2, FBXO47, DNAH12, FATE1, SPANXN4, PRSS3, DCLK3, CDHR5, SLC47A2, SLC6A13, CLEC4C, ZCCHC12, EGR2, C20orf144, QRFP, DCT, MYH7B, CCNI2, RBBP8NL, ERVV-2, CEND1,
RIIAD1, CFB, IDI2, OTOP1, SST, ASTL, IL9R, RIPPLY2, TAPBPL, TPPP2, CRTAM, ZNF750, HTR1B, CFI, EBF3, TMIGD2, TMEM88, GCSAML, PADI6, ANKRD33, MC5R, AOC3, GREM1, ZNF534, TMEM86B,
GJB3, SLCO1C1, MSLN, C17orf100, IRX1, IL12A, RNASEL, PODN, BMX, TMEM184A, TMEM150B, MRGPRX3, LEP, ANKRD30B, GHRH, VEGFA, MINDY1, GYPC, FCMR, MRAP, ZNF692, FNDC5, LYPD1, SGPP2, VILL,
MIS18BP1, CCND3, PAPSS2, CCDC39, MYO18A, PCSK5, EFNB1, PITPNC1, TRAF3IP2, PLA2G6, IKZF4, SNRNP200, CCDC88A, SPATA16, MYO18B, CHL1, HES4, RNF130, ZSWIM4, ZNF892, TSKU, CALCRL, CCDC73, JAKMIP1, BMP8B,
ADAM12, SPDYE21, CPXM1, C2CD2L, SLITRK3, TOP3B, DNAJB14, TSPAN14, SPATS1, EXOC5, HNRNPH2, DTNB, COQ4, DPYSL3, GALNS, MARK2, HES6, SAV1, LDLRAD3, PGBD1, C5orf15, FAM20C, YTHDF3, AFF4, ABCD4,
SAMD1, ATP6V1A, MAT2B, DNAJC24, RAB33B, MSRA, SH2B3, DEDD, PPP3CC

Decreased expression (112):
- GABRE (gamma-aminobutyric acid type A receptor subunit epsilon)
- DYNLT5 (dynein light chain Tctex-type family member 5)
- ZNF442 (zinc finger protein 442)
- REEP6 (receptor accessory protein 6)
- UCMA (upper zone of growth plate and cartilage matrix associated)
- TEPSIN (TEPSIN adaptor related protein complex 4 accessory protein)
- NPSR1 (neuropeptide S receptor 1)
- RAI1 (retinoic acid induced 1)
- KCNAB3 (potassium voltage-gated channel subfamily A regulatory beta subunit 3)
- DES (desmin)
- TMEM233 (transmembrane protein 233)
- FZD9 (frizzled class receptor 9)
- ASB14 (ankyrin repeat and SOCS box containing 14)
- GDNF (glial cell derived neurotrophic factor)
- ZNF597 (zinc finger protein 597)
- SCARA5 (scavenger receptor class A member 5)
- OLIG1 (oligodendrocyte transcription factor 1)
- CFAP70 (cilia and flagella associated protein 70)
- COL16A1 (collagen type XVI alpha 1 chain)
- EFEMP2 (EGF-like fibulin extracellular matrix protein 2)
- RASA4B (RAS p21 protein activator 4B)
- SLC12A1 (solute carrier family 12 member 1)
- RSAD2 (radical S-adenosyl methionine domain containing 2)
- IGIP (IgA inducing protein)
- SMTNL1 (smoothelin like 1)
- NAT1 (N-acetyltransferase 1)
- EXD1 (exonuclease 3'-5' domain containing 1)
- C2orf81 (chromosome 2 open reading frame 81)
- PGLYRP1 (peptidoglycan recognition protein 1)
- NTSR1 (neurotensin receptor 1)
- SLC14A1 (solute carrier family 14 member 1 (Kidd blood group))
- MINDY4B (MINDY family member 4B)
- WNT4 (Wnt family member 4)
- TMEM130 (transmembrane protein 130)
- PTP4A2 (protein tyrosine phosphatase 4A2)
- COPS7A (COP9 signalosome subunit 7A)
- TMEFF2 (transmembrane protein with EGF like and two follistatin like domains 2)
- CACNB4 (calcium voltage-gated channel auxiliary subunit beta 4)
- OTUD3 (OTU deubiquitinase 3)
- HSF5 (heat shock transcription factor 5)
- MTHFSD (methenyltetrahydrofolate synthetase domain containing)
- TRPC5 (transient receptor potential cation channel subfamily C member 5)
- PRKG2 (protein kinase cGMP-dependent 2)
- LRRC49 (leucine rich repeat containing 49)
- RFESD (Rieske Fe-S domain containing)
- SLC30A3 (solute carrier family 30 member 3)
- BBS12 (Bardet-Biedl syndrome 12)
- C3 (complement C3)
- FDXACB1 (ferredoxin-fold anticodon binding domain containing 1)
- POU2AF3 (POU class 2 homeobox associating factor 3)
- IL23A (interleukin 23 subunit alpha)
- CDH24 (cadherin 24)
- CFAP221 (cilia and flagella associated protein 221)
- ZNF746 (zinc finger protein 746)
- OGT (O-linked N-acetylglucosamine (GlcNAc) transferase)
- HAS2 (hyaluronan synthase 2)
- LTB4R (leukotriene B4 receptor)
- KREMEN1 (kringle containing transmembrane protein 1)
- ZNF175 (zinc finger protein 175)
- CD55 (CD55 molecule (Cromer blood group))
- ZNF622 (zinc finger protein 622)
- HRC (histidine rich calcium binding protein)
- LRFN2 (leucine rich repeat and fibronectin type III domain containing 2)
- RBM14 (RNA binding motif protein 14)
- ZBED1 (zinc finger BED-type containing 1)
- USP30 (ubiquitin specific peptidase 30)
- PABPC4 (poly(A) binding protein cytoplasmic 4)
- SLC18B1 (solute carrier family 18 member B1)
- PAN3 (poly(A) specific ribonuclease subunit PAN3)
- VPS33A (VPS33A core subunit of CORVET and HOPS complexes)
- HSPH1 (heat shock protein family H (Hsp110) member 1)
- C1orf56 (chromosome 1 open reading frame 56)
- CABLES2 (Cdk5 and Abl enzyme substrate 2)
- SCARA3 (scavenger receptor class A member 3)
- ARMCX2 (armadillo repeat containing X-linked 2)
- SEC61A2 (SEC61 translocon subunit alpha 2)
- MTF1 (metal regulatory transcription factor 1)
- MOGAT1 (monoacylglycerol O-acyltransferase 1)
- MCAM (melanoma cell adhesion molecule)
- POP5 (POP5 ribonuclease P/MRP subunit)
- PCDHGA6 (protocadherin gamma subfamily A, 6)
- SLC66A1 (solute carrier family 66 member 1)
- HUWE1 (HECT, UBA and WWE domain containing E3 ubiquitin protein ligase 1)
- LASP1 (LIM and SH3 protein 1)
- HTR3A (5-hydroxytryptamine receptor 3A)
- PELO (pelota mRNA surveillance and ribosome rescue factor)
- DCHS1 (dachsous cadherin-related 1)
- MRPL9 (mitochondrial ribosomal protein L9)
- ZNF629 (zinc finger protein 629)
- CCDC82 (coiled-coil domain containing 82)
- VPS28 (VPS28 subunit of ESCRT-I)
- PTRH2 (peptidyl-tRNA hydrolase 2)
- LUZP1 (leucine zipper protein 1)
- SATB1 (SATB homeobox 1)
- TMEM276 (transmembrane protein 276)
- TACO1 (translational activator of cytochrome c oxidase I)
- PRKACA (protein kinase cAMP-activated catalytic subunit alpha)
- MARCHF6 (membrane associated ring-CH-type finger 6)
- XPOT (exportin for tRNA)
- SIAH2 (siah E3 ubiquitin protein ligase 2)
- HABP4 (hyaluronan binding protein 4)
- ST13 (ST13 Hsp70 interacting protein)
- RNF152 (ring finger protein 152)
- PREPL (prolyl endopeptidase like)
- BRAF (B-Raf proto-oncogene, serine/threonine kinase)
- ZBTB45 (zinc finger and BTB domain containing 45)
- TIMM50 (translocase of inner mitochondrial membrane 50)
- RAMP2 (receptor activity modifying protein 2)
- C12orf75 (chromosome 12 open reading frame 75)
- WDR24 (WD repeat domain 24)
- RHOQ (ras homolog family member Q)
- APPL1 (adaptor protein, phosphotyrosine interacting with PH domain and leucine zipper 1)
